# Lidocaine (hydrochloride)_HS-578T

Organism: Homo sapiens
Source: Harmonizome dataset Tahoe Therapeutics Tahoe 100M Perturbation Atlas
Set type: drug perturbation
Association: gene-drug perturbation associations by differential expression of gene following drug perturbation
Measurement: gene expression by RNA-seq

Lidocaine (hydrochloride) perturbation in HS-578T cell line (Tahoe Therapeutics)

Increased expression (100):
COL6A3, PLOD2, EXT1, CDH13, TRIO, FNDC3B, COL5A1, SPOCK1, MYH9, PLEC, FN1, TGFBI, CD44, NDRG1, MACF1, SERPINE1, ZSWIM6, COL7A1, HIVEP2, LAMC1, MYO10, IL6ST, COL6A2, HIPK2, CALD1,
EGFR, NAV1, FLNA, FBN1, RUNX1, SLC39A14, SDC2, ITGA5, PICALM, MICAL2, LOX, ATXN1, HDAC9, HSP90AA1, AHNAK, NEDD4L, ALCAM, LPP, ZBTB38, JARID2, MAP4K4, LTBP1, GLIS3, CNTN5, SQSTM1,
ATP2B4, ASPH, CADM1, LOC112694756, VEGFA, ABL2, ASAP1, PTPRG, ADAM12, RBMS3, GBE1, NAV2, JAG1, ACTG1, CTNNA1, UBE2E2, COL6A1, SLC7A2, HMGA2, ITPR1, NALF1, DCBLD2, GFPT2, MTSS1, IMMP2L,
BNIP3L, NEK10, GRB10, ROBO1, MAML2, CUX1, RERE, CALU, LDHA, LHFPL2, VCL, AGAP1, UBR5, CXCL8, INTS6, SPARC, EEF2, MRTFA, ACTN1, DOCK5, STC2, TNFAIP3, ECE1, SLC4A7, RBFOX2

Decreased expression (100):
IGFBP3 HSPA5 TMSB10 TIMP3 PTMA VIM STC1 MT2A RRBP1 CANX TM4SF1 LMAN1 ANTXR2 PSD3 MAP1B TMEM158 ATP13A3 EIF1 FTL HSP90B1 GOLGA4 POSTN GAPDH DPYSL3 TPM4
NAMPT S100A6 ELL2 LGALS1 KLF7 RIPK2 CALR COL1A2 PALLD ICAM1 STAT1 CALM1 RPS19 PHLDA1 MRPS6 LOXL2 B2M GGNBP2 SBF2 KMT2E WASF2 COG5 RAD21 AP3B1 DNAJC1
PLAUR ANKRD12 RPL35A SULF1 USP3 TMEM41B URI1 EGR1 LCORL TIMP1 INSIG1 APAF1 MARK3 MIER1 TFPI2 SQLE KIF5B SCD PJA2 S100A9 CASK SLC25A36 BZW1 PYGL CAVIN1
RAI14 PFN1 PIP4P2 CEMIP ARPC2 ARL6IP1 SLC5A3 GPCPD1 IKBIP COL3A1 DPYD CKAP2L PIEZO2 HMGA1 ARFGEF2 SEC63 SCFD2 CFB EDIL3 WSB1 ARRDC3 KDM7A HLA-E SENP7 MNAT1
